Organism: Homo sapiens
Source: Harmonizome dataset Tahoe Therapeutics Tahoe 100M Perturbation Atlas
Set type: drug perturbation
Association: gene-drug perturbation associations by differential expression of gene following drug perturbation
Measurement: gene expression by RNA-seq

Increased expression (100):
AKAP12, HSP90AB1, HSP90B1, TPM3, TOP2A, DNAJA1, CALM2, MKI67, HSP90AA1, PRELID2, NPM1, EIF2AK2, HSPA5, HNRNPA2B1, SRRM2, SYNE2, CENPF, PTMA, IFI6, SPTBN1, GOLGB1, HSPA8, CALR, UBC, TRIP12,
DSPP, HSPA9, HDGF, PDIA6, BBX, HLA-B, CANX, AKAP9, KCNMA1, HSPH1, YWHAB, RSL1D1, GFPT1, XPOT, KPNB1, ERRFI1, PTPRN2, NAP1L1, HNRNPH1, CTTN, TPM4, MDM2, IER3, MDGA2, SNRNP200,
DNAJC5, YWHAE, SF3B1, SRP72, DDX3X, SGO2, HDLBP, ARPC2, SMARCA5, CSDE1, NFE2L1, SSB, VCP, DST, ITPR2, PDIA4, UBB, ESYT2, CIP2A, HNRNPM, S100A10, AEBP2, AFF3, SET, METTL21A,
TUBA1B, DNAJC2, SMC4, WWOX, TPX2, KMT5B, MTERF1, TPR, CCT5, PLOD2, PPIG, DNAJC3, PRKCE, H1-3, ADAR, GNAI3, PRC1, P4HB, ICAM1, SMC1A, KIF4A, STC1, STIP1, JMJD1C, ENO1

Decreased expression (100):
TFPI2, SCD, GAPDH, TXNRD1, VIM, PABPC1, SMURF2, NABP1, EGR1, IMMP2L, EXT1, EML4, SLC2A3, VCL, RPLP1, RPS21, OSMR, MCL1, GPHN, LRPPRC, POLR2A, ZBTB20, RTN4, SEMA3C, PHLDB2,
GATAD2B, WNK1, PHLDA1, POTEF, SRGAP1, CDK17, SLC38A2, RPS27, ZCCHC7, DOCK5, RPLP0, TRIO, ERO1A, PDE10A, GRAMD1B, LRRC23, TANC2, ETNK1, BIRC6, RPS29, LATS2, CMSS1, UBE2H, RABGEF1, BCAS3,
USP34, PPFIA1, TMSB10, TIAM1, WDR70, SRPK2, HERC4, VMP1, SMYD3, IGF1R, FMNL2, BICD1, BRD2, RPL35A, PTPN12, BASP1, RUSC2, SLC4A7, JAK1, RAB10, CALD1, WSB1, ITSN1, PUM2, PNPT1,
LOC112694756, SBF2, ZNF638, RPL28, AP1S3, ATP5F1B, APBB2, RBPJ, PCLO, ACSL3, RPS12, GSK3B, KLF7, WWTR1, SFPQ, TMEM165, ANKRD17, PAN3, PTK2, ANKRD28, TPI1, ZFAND3, TEX14, CRIM1, MKLN1

Gene set: HI-TOPK-032_NCI-H23
HI-TOPK-032 perturbation in NCI-H23 cell line (Tahoe Therapeutics)
